CPC006 PL21 6H-teniposide-1.25
Homo sapiens, Enrichr library LINCS L1000 Chem Pert

Set type: genes differentially expressed after treatment with a drug or compound
Resource: https://clue.io/

Up-regulated or higher (103):
- ABCD3 (ATP binding cassette subfamily D member 3)
- ABR (ABR activator of RhoGEF and GTPase)
- ACO1 (aconitase 1)
- ACO2 (aconitase 2)
- ADSL (adenylosuccinate lyase)
- AGO2 (argonaute RISC catalytic component 2)
- AKR1C3 (aldo-keto reductase family 1 member C3)
- AMBRA1 (autophagy and beclin 1 regulator 1)
- ANKRA2 (ankyrin repeat family A member 2)
- ANO10 (anoctamin 10)
- ANXA11 (annexin A11)
- ARID5B (AT-rich interaction domain 5B)
- ART1 (ADP-ribosyltransferase 1)
- ATF1 (activating transcription factor 1)
- ATG9A (autophagy related 9A)
- ATP2B2 (ATPase plasma membrane Ca2+ transporting 2)
- ATXN10 (ataxin 10)
- BCL2 (BCL2 apoptosis regulator)
- C6orf62 (chromosome 6 open reading frame 62)
- CA4 (carbonic anhydrase 4)
- CACNA1A (calcium voltage-gated channel subunit alpha1 A)
- CARMIL1 (capping protein regulator and myosin 1 linker 1)
- CD84 (CD84 molecule)
- CDC20 (cell division cycle 20)
- CDC40 (cell division cycle 40)
- CDC42 (cell division cycle 42)
- CDHR1 (cadherin related family member 1)
- CDK18 (cyclin dependent kinase 18)
- CEP85 (centrosomal protein 85)
- CERS4 (ceramide synthase 4)
- CLCA2 (chloride channel accessory 2)
- CLDN7 (claudin 7)
- CNOT4 (CCR4-NOT transcription complex subunit 4)
- COPZ2 (coat protein complex I subunit zeta 2)
- CPNE3 (copine 3)
- CREB3L1 (cAMP responsive element binding protein 3 like 1)
- CTBP2 (C-terminal binding protein 2)
- CTRL (chymotrypsin like)
- CTTN (cortactin)
- CUL4B (cullin 4B)
- CXCR4 (C-X-C motif chemokine receptor 4)
- CXCR5 (C-X-C motif chemokine receptor 5)
- DCTD (dCMP deaminase)
- DDX17 (DEAD-box helicase 17)
- DHRS7 (dehydrogenase/reductase 7)
- DPAGT1 (dolichyl-phosphate N-acetylglucosaminephosphotransferase 1)
- DPM3 (dolichyl-phosphate mannosyltransferase subunit 3, regulatory)
- DTL (denticleless E3 ubiquitin protein ligase adapter)
- EIF1AX (eukaryotic translation initiation factor 1A X-linked)
- EIF4E (eukaryotic translation initiation factor 4E)
- EPB41L2 (erythrocyte membrane protein band 4.1 like 2)
- EPB41L3 (erythrocyte membrane protein band 4.1 like 3)
- ESR1 (estrogen receptor 1)
- FBXL12 (F-box and leucine rich repeat protein 12)
- FMO2 (flavin containing dimethylaniline monoxygenase 2)
- FNDC4 (fibronectin type III domain containing 4)
- GLO1 (glyoxalase I)
- GNAI2 (G protein subunit alpha i2)
- GNAT1 (G protein subunit alpha transducin 1)
- GTF2H2B (general transcription factor IIH subunit 2B (pseudogene))
- GULP1 (GULP PTB domain containing engulfment adaptor 1)
- H2AC4 (H2A clustered histone 4)
- H2BC8 (H2B clustered histone 8)
- HDAC6 (histone deacetylase 6)
- HLTF (helicase like transcription factor)
- HMX1 (H6 family homeobox 1)
- HNRNPH3 (heterogeneous nuclear ribonucleoprotein H3)
- HOMER2 (homer scaffold protein 2)
- HSPA13 (heat shock protein family A (Hsp70) member 13)
- IL6ST (interleukin 6 cytokine family signal transducer)
- IPO9 (importin 9)
- ITM2B (integral membrane protein 2B)
- ITPR1 (inositol 1,4,5-trisphosphate receptor type 1)
- JPT2 (Jupiter microtubule associated homolog 2)
- KCNK7 (potassium two pore domain channel subfamily K member 7)
- KHSRP (KH-type splicing regulatory protein)
- L1CAM (L1 cell adhesion molecule)
- LAMB1 (laminin subunit beta 1)
- LOC100508797
- METTL16 (methyltransferase 16, RNA N6-adenosine)
- MNAT1 (MNAT1 component of CDK activating kinase)
- MRPL20 (mitochondrial ribosomal protein L20)
- NR1H2 (nuclear receptor subfamily 1 group H member 2)
- NRP2 (neuropilin 2)
- OPLAH (5-oxoprolinase, ATP-hydrolysing)
- PAIP1 (poly(A) binding protein interacting protein 1)
- PCGF2 (polycomb group ring finger 2)
- PGRMC1 (progesterone receptor membrane component 1)
- PLXND1 (plexin D1)
- PRKAA1 (protein kinase AMP-activated catalytic subunit alpha 1)
- SEC61A2 (SEC61 translocon subunit alpha 2)
- SHB (SH2 domain containing adaptor protein B)
- SIKE1 (suppressor of IKBKE 1)
- SLC22A1 (solute carrier family 22 member 1)
- SMYD3 (SET and MYND domain containing 3)
- SNTB2 (syntrophin beta 2)
- SORBS3 (sorbin and SH3 domain containing 3)
- SSTR3 (somatostatin receptor 3)
- ST6GAL1 (ST6 beta-galactoside alpha-2,6-sialyltransferase 1)
- SYK (spleen associated tyrosine kinase)
- TMEM267 (transmembrane protein 267)
- UBQLN2 (ubiquilin 2)
- XPO7 (exportin 7)

Down-regulated or lower (80):
NPEPL1 MYL9 POLE2 DAXX THRA H2AZ2 YRDC HSPA1A PRR16 GABRR2 GJD2 ARHGAP28 PDE3B EIF2B3 NABP2 MACF1 BCKDHB ATP5MJ GPR85 TGM1 ASMT JAKMIP2 ZNF783 GABRA6 ASAP2
PKLR ATP8B2 CCL5 KNG1 CAPN9 MTCL1 OXCT1 AP3D1 CEACAM3 CYP2A6 ANK2 NOX1 ARHGAP19 PPID ZNHIT6 ASPN ABHD2 IGHM ATXN1 CAD APBB2 PAH GABRP CEBPB CTSD
ABCF2 EZR GPATCH3 CNPY2 GJB5 ARHGAP22 EIF3M TBPL1 AMACR NEU2 AOAH HFE REEP4 HPGDS CDKL5 AP3S2 ADA CNIH1 ZNHIT2 ERAL1 TMCC1 LGI2 BICD2 TIMCC PLPP1
FAM135A EHMT1 ZNF79 FAM50A SMNDC1
